# CPC008 MCF7 6H-ncgc00182609-01-10.0

Organism: Homo sapiens
Source: Enrichr library LINCS L1000 Chem Pert
Set type: genes differentially expressed after treatment with a drug or compound
Resource: https://clue.io/

Up-regulated or higher (89):
- ATF4 (activating transcription factor 4)
- HAVCR1 (hepatitis A virus cellular receptor 1)
- MIA2 (MIA SH3 domain ER export factor 2)
- ESR1 (estrogen receptor 1)
- CRBN (cereblon)
- ZNF329 (zinc finger protein 329)
- LRCH1 (leucine rich repeats and calponin homology domain containing 1)
- HNRNPA3 (heterogeneous nuclear ribonucleoprotein A3)
- BNC2 (basonuclin zinc finger protein 2)
- DCAF8 (DDB1 and CUL4 associated factor 8)
- FERMT2 (FERM domain containing kindlin 2)
- PPP2R5D (protein phosphatase 2 regulatory subunit B'delta)
- BEX4 (brain expressed X-linked 4)
- CPA2 (carboxypeptidase A2)
- HMBS (hydroxymethylbilane synthase)
- ADAP2 (ArfGAP with dual PH domains 2)
- ADH5 (alcohol dehydrogenase 5 (class III), chi polypeptide)
- PGRMC1 (progesterone receptor membrane component 1)
- NBR1 (NBR1 autophagy cargo receptor)
- DCAF11 (DDB1 and CUL4 associated factor 11)
- HEBP1 (heme binding protein 1)
- ATOSB (atos homolog B)
- CCHCR1 (coiled-coil alpha-helical rod protein 1)
- CACNG5 (calcium voltage-gated channel auxiliary subunit gamma 5)
- PIGC (phosphatidylinositol glycan anchor biosynthesis class C)
- ITGA2B (integrin subunit alpha 2b)
- KLK13 (kallikrein related peptidase 13)
- CBLB (Cbl proto-oncogene B)
- COPS7B (COP9 signalosome subunit 7B)
- DICER1 (dicer 1, ribonuclease III)
- NQO2 (N-ribosyldihydronicotinamide:quinone dehydrogenase 2)
- ARRB2 (arrestin beta 2)
- GNAS (GNAS complex locus)
- DNAI2 (dynein axonemal intermediate chain 2)
- IFT81 (intraflagellar transport 81)
- YIF1B (Yip1 interacting factor homolog B, membrane trafficking protein)
- ENSA (endosulfine alpha)
- DNAH6 (dynein axonemal heavy chain 6)
- IL22RA1 (interleukin 22 receptor subunit alpha 1)
- C11orf71 (chromosome 11 open reading frame 71)
- ZNF148 (zinc finger protein 148)
- CLU (clusterin)
- HLTF (helicase like transcription factor)
- ITGA2 (integrin subunit alpha 2)
- COPS8 (COP9 signalosome subunit 8)
- ZNF821 (zinc finger protein 821)
- JUN (Jun proto-oncogene, AP-1 transcription factor subunit)
- DNAH17 (dynein axonemal heavy chain 17)
- GLP2R (glucagon like peptide 2 receptor)
- PDGFA (platelet derived growth factor subunit A)
- FBXL12 (F-box and leucine rich repeat protein 12)
- MAPKBP1 (mitogen-activated protein kinase binding protein 1)
- DDX28 (DEAD-box helicase 28)
- RAI14 (retinoic acid induced 14)
- HLF (HLF transcription factor, PAR bZIP family member)
- KNG1 (kininogen 1)
- C1GALT1 (core 1 synthase, glycoprotein-N-acetylgalactosamine 3-beta-galactosyltransferase 1)
- MAP2K2 (mitogen-activated protein kinase kinase 2)
- ZXDB (zinc finger X-linked duplicated B)
- APOE (apolipoprotein E)
- KRIT1 (KRIT1 ankyrin repeat containing)
- NCR3 (natural cytotoxicity triggering receptor 3)
- SHTN1 (shootin 1)
- LOC220594
- PRCP (prolylcarboxypeptidase)
- EBF2 (EBF transcription factor 2)
- EI24 (EI24 autophagy associated transmembrane protein)
- KIR3DL1 (killer cell immunoglobulin like receptor, three Ig domains and long cytoplasmic tail 1)
- LILRB3 (leukocyte immunoglobulin like receptor B3)
- APEH (acylaminoacyl-peptide hydrolase)
- ZNF83 (zinc finger protein 83)
- MEIS3P1 (Meis homeobox 3 pseudogene 1)
- CEP68 (centrosomal protein 68)
- MIIP (migration and invasion inhibitory protein)
- APOA1 (apolipoprotein A1)
- ANKRA2 (ankyrin repeat family A member 2)
- ANXA2P1 (annexin A2 pseudogene 1)
- PLS1 (plastin 1)
- NALF2 (NALCN channel auxiliary factor 2)
- AGRN (agrin)
- AHNAK (AHNAK nucleoprotein)
- TMEM74B (transmembrane protein 74B)
- ATN1 (atrophin 1)
- UBAP2L (ubiquitin associated protein 2 like)
- ANXA2P2 (annexin A2 pseudogene 2)
- KCNMA1 (potassium calcium-activated channel subfamily M alpha 1)
- ETF1 (eukaryotic translation termination factor 1)
- DLEC1 (DLEC1 cilia and flagella associated protein)
- MTMR7 (myotubularin related protein 7)

Down-regulated or lower (74):
- RFX5 (regulatory factor X5)
- OR2W1 (olfactory receptor family 2 subfamily W member 1)
- SGCB (sarcoglycan beta)
- GAP43 (growth associated protein 43)
- NUSAP1 (nucleolar and spindle associated protein 1)
- LINC01565 (long independently transcribed non-coding RNA 1565)
- FOXH1 (forkhead box H1)
- SRPK3 (SRSF protein kinase 3)
- PLA2G15 (phospholipase A2 group XV)
- COL4A3 (collagen type IV alpha 3 chain)
- ZNF783 (zinc finger protein 783)
- COG7 (component of oligomeric golgi complex 7)
- CX3CR1 (C-X3-C motif chemokine receptor 1)
- MBNL1 (muscleblind like splicing regulator 1)
- CDR2L (cerebellar degeneration related protein 2 like)
- ZNF79 (zinc finger protein 79)
- NUP93 (nucleoporin 93)
- BLMH (bleomycin hydrolase)
- CSNK1A1 (casein kinase 1 alpha 1)
- NRIP3 (nuclear receptor interacting protein 3)
- OSGIN1 (oxidative stress induced growth inhibitor 1)
- H3C8 (H3 clustered histone 8)
- HHLA1 (HHLA1 neighbor of OC90)
- CAPZB (capping actin protein of muscle Z-line subunit beta)
- GDPD5 (glycerophosphodiester phosphodiesterase domain containing 5)
- ADAM22 (ADAM metallopeptidase domain 22)
- BMP4 (bone morphogenetic protein 4)
- ARHGAP32 (Rho GTPase activating protein 32)
- SLC38A6 (solute carrier family 38 member 6)
- WASHC4 (WASH complex subunit 4)
- ZNHIT6 (zinc finger HIT-type containing 6)
- UBR5 (ubiquitin protein ligase E3 component n-recognin 5)
- SLC35A1 (solute carrier family 35 member A1)
- ZNHIT2 (zinc finger HIT-type containing 2)
- RAD9A (RAD9 checkpoint clamp component A)
- RHOV (ras homolog family member V)
- CENPM (centromere protein M)
- COG2 (component of oligomeric golgi complex 2)
- JADE2 (jade family PHD finger 2)
- FLOT1 (flotillin 1)
- PRP4K (pre-mRNA processing factor kinase PRP4K)
- ST7 (suppression of tumorigenicity 7)
- TCF20 (transcription factor 20)
- IDS (iduronate 2-sulfatase)
- L1CAM (L1 cell adhesion molecule)
- CTBP2 (C-terminal binding protein 2)
- TCERG1 (transcription elongation regulator 1)
- GRIN1 (glutamate ionotropic receptor NMDA type subunit 1)
- CYLC1 (cylicin 1)
- EGFR (epidermal growth factor receptor)
- PCM1 (pericentriolar material 1)
- KHDRBS3 (KH RNA binding domain containing, signal transduction associated 3)
- ZNF10 (zinc finger protein 10)
- CASP3 (caspase 3)
- PRY (PTPN13 like Y-linked)
- PRR15L (proline rich 15 like)
- MYLK (myosin light chain kinase)
- HOXA10 (homeobox A10)
- CYP3A43 (cytochrome P450 family 3 subfamily A member 43)
- TRIB3 (tribbles pseudokinase 3)
- CDK8 (cyclin dependent kinase 8)
- DDX28 (DEAD-box helicase 28)
- ETFB (electron transfer flavoprotein subunit beta)
- ARID4B (AT-rich interaction domain 4B)
- EYA2 (EYA transcriptional coactivator and phosphatase 2)
- DDX3X (DEAD-box helicase 3 X-linked)
- ZNHIT3 (zinc finger HIT-type containing 3)
- NRAS (NRAS proto-oncogene, GTPase)
- ADSL (adenylosuccinate lyase)
- FGF6 (fibroblast growth factor 6)
- ZSCAN12 (zinc finger and SCAN domain containing 12)
- ZNF787 (zinc finger protein 787)
- ADAMTS8 (ADAM metallopeptidase with thrombospondin type 1 motif 8)
- CA14 (carbonic anhydrase 14)
